Organism: Homo sapiens
Source: Enrichr library MCF7 Perturbations from GEO
Set type: genes differentially expressed in MCF7 cells after a perturbation
Resource: http://www.ncbi.nlm.nih.gov/geo/

Up-regulated or higher (366):
SUMO2, EIF4EBP1, RPL26, CCNG1, COX5B, RPL8, MZT2B, DEK, PDLIM1, TMEM14C, YES1, PLS3, RPL12, MIF, LDHA, HDAC2, RPL13A, RPL11, UFC1, VEGFA, AP3S1, XBP1, AK3, OSBPL9, NBPF11,
SEC61B, STAG2, AREG, NDUFA1, CANX, ESRP1, ISOC1, PDIA6, POLR2B, NCOA4, HILPDA, BEX2, SMDT1, PSMG2, NONO, DARS1, ADSL, IARS1, RAB1A, NOP10, SHLD2, RPL36A, SNHG6, NRAS, SSR2,
PGR, USP3, HNRNPC, COX7C, DCPH1, EIF3M, SNHG8, TOMM20, RPL36AL, RPL13AP6, MORF4, GSTO1, ARLN, ARFGAP3, UAP1, EMC4, ID1, OST4, EIF2AK1, ENOPH1, KTN1, WDR83OS, ID2, MEST, MARCKSL1,
RPL18, DAD1, GSTM3, UBL3, PMPCB, SERINC1, TMEM263, RPS15, ZFAND1, MTHFD2, PHGDH, ERP29, S100A14, ETFA, PIM3, RAB6C, CIAO2A, RPL19, IER3, MYL12A, MT1HL1, SMIM20, EIF4B, EBPL, RACK1,
HNRNPR, UBC, SARS1, HSPA5, RPL35A, TBCA, CAMLG, ATRAID, NOA1, BLOC1S2, RAB5A, KCTD3, SARAF, NHERF1, PPP1CC, TMEM123, CRNDE, RBX1, SLC3A2, ARL6IP1, SNHG16, SMIM26, WDR82, DDIT4, MTPN,
FBL, EIF3E, ODC1, NDUFS6, EIF4A2, HLTF, SNHG32, RPL18AP3, PGM1, HSPB8, ASS1, IPO7, QARS, B2M, SCOC, NUCLEOLIN, HNRNPA1P33, SHMT2, HMGN4, KIAA1191, AMD1, CNIH1, RPL3, HIGD2A, HNRNPK,
RAB13, PTRH2, SLBP, MRPS24, PTENP1, PTMAP5, HSPA1A, RPLP0P6, RPL4, DDT, MZT2A, XPOT, SEMA4C, OSTC, GBE1, GAS5, NAE1, SCAF8, GOLGA6L5P, RPL10A, SEC11A, EIF3F, IL24, EPB41L4A-AS1, SLC39A10,
RCN2, SMAP1, PPIB, TMEM126A, ERO1A, SSR3, PGAM1, EEF2, PAN3, ENO1, SRSF9, EIF3A, TXNRD1, PHB2, LSM7, GLO1, EIF3H, SLC25A6, PTTG1, S100P, EPCAM, UQCRC2, RPS8, DDX21, HSP90AB1,
SRP14, EEF1B2, ATP5MC2, LOC728825, RPS9, UBA52, RPL23, RPS14P3, NAP1L1, GPI, ZNF217, GHITM, COXFA4, RABGGTB, BNIP3L, NSA2, EIF2S3, TPBG, PSAT1, EIF2S2, TMEM258, PPA1, PDIA3, RRAGD, CCNI,
UQCRH, BAMBI, TCEAL4, SLC38A2, IMPDH2, TOP2B, POLR1D, UBA2, CRELD2, ALDH18A1, C12orf57, ST13, IL20, EIF1, IRF2BPL, CBX3, SINHCAF, APEX1, MKNK2, PAICS, FAM162A, COPS2, OXA1L, RPS3, PCNP,
EIF1B, EXOSC8, MALAT1, NDUFB4, GNG5, RPL28, ENO2, TOB1, PAPOLA, RPS11, BTF3, ASNS, RPL17, DDOST, WARS1, HSPA9, RPL22L1, RPL34, MXI1, RPL14, P4HA1, RPL24, MIR1244-3, PTP4A1, COPS6,
RPL5, TCEAL1, GPR160, RCN1, CD164, SNHG29, TMED2, NPTN, GABARAPL2, SAP18, PRDX4, SNRPD1, SYPL1, MORF4L1, MB, PGK1, RTRAF, COX7A2, CCNB1IP1, NEAT1, SNHG1, HINT1, PCMT1, PDIA4, SNRPD2,
HSP90B1, SEM1, ATP6V1F, SNX3, H4C3, LAPTM4B, VDAC2, FTL, EIF3L, DHX40, CKS1B, BNIP3, RAP1A, NPY1R, PRDX1, PNRC1, PSME1, ISCU, UBE2Q2, EIF2A, TOMM7, SCD, KLF10, IDH1, AFG3L2,
C15orf61, IFI30, NOP53, PCK2, ATF4, LTAP1, GARS1, MYC, NDRG1, SNRPF, IER5, EMC2, IRX3, METTL23, RPLP2, MOAP1, SLC25A3, PFKM, SPCS2P4, NACA, RPL7A, ZFAS1, EEIG2, RSL24D1, FZD6,
LAMTOR5, MRPL3, EIF3D, DSP, SLC25A5, LTA4H, HADHB, COX7A2L, MANF, TUBB2B, MRFAP1L1, GPNMB, RPL15, SDHA, NUPR1, RPL29

Down-regulated or lower (234):
TUBG1, TAX1BP3, PSMD2, ADI1, RPS18, TRIM28, MT-ND4, SPPL2A, NDUFAB1, TUBB3, NICOL1, TUBB, KYNU, PTP4A2, EIF3B, RPL39, CCT3, TUBB4B, ADRM1, SFN, ERH, CFL1, PLOD3, PEDS1-UBE2V1, TUBA1B,
POMP, NME1, HMGN2, MT-ATP6, LGALS3, TPT1, FTH1, SAPCD2, TUFM, TIMP1, TUBA1C, CYC1, TRIP13, BOLA2, PSMC3, RPS20, ZWINT, MT-CO2, HMCN1, SLC35A4, NQO1, CA2, NRIP1, TRMT5, LSR,
HSPA8, RHOD, MLPH, TPD52L2, ATP6V0D1, H3P6, COX6C, PEBP1, KPNA2, DNAJA1, SLC39A6, AP2S1, BCAS3, CXXC5, PSMB4, SNRPE, SLIRP, RPL37A, MMADHC, ATP5ME, G6PD, PPDPF, EEF1A2, MCM7, CYP1B1,
CALM1, RPS3A, TAGLN2, CTSD, FLNA, CD63, HUWE1, IGFBP2, PAPSS2, EVL, USP32P2, PFN1, UGDH, TFF1, XRCC6, HSP90AA1, PSMC4, KPNB1, HMGB1, UBE2S, SF3B4, DKK1, AGR3, H2AX, MT-ND2,
IGFBP4, EEF1A1, PPIF, MRPL27, RAN, DCAF6, MRFAP1, CLIC3, POLR2G, HSPH1, MRPS23, RAB1B, BANF1, DCTPP1, TMSB4X, RPS4X, KRT18, H2AZ1, RPS27, SLC25A39, SNRPG, DGKZ, RPS17, IRAK1, STUB1,
ATIC, MT-ND3, NR2F2, PPIA, MT-CO1, NME1-NME2, NDUFA13, AP2M1, NDUFB9, RPL21, CDC20, ACTB, SMARCD2, ATP5MK, SULF2, DPM1, EEF1A1P9, PSMD6, AGR2, RPL30, SET, MT-CO3, H2AC19, AMIGO2, CHCHD1,
PSMC5, SLC25A1, YBX1, H1-0, VMP1, TMSB10, FBP1, TRIR, SYTL5, RXRA, RPS24, HRAS, AKR1C3, STARD10, YWHAE, DCXR, SAC3D1, CHCHD2, MTCH1, PSMA6, PRSS23, FAU, PKM, DYNLT3, DYNC2I2,
IFRD2, RBM42, RPS21, ATP6AP1, SRM, LAMTOR1, RPS5, PSMA7, DDX39A, DDX39B, RPL41, TRAPPC1, PARK7, RPS26, ISG15, MEA1, UCP2, NOMO2, DBI, NHP2, RAB5IF, PABPC1, RPS13, ASF1B, ATP5PF,
TSPAN13, CDK4, ANXA2P2, YWHAB, PSMD14, UBA1, RPL32, RRM2, TUBA1A, S100A11, PPP1CA, S100A16, AKR1C1, NFKBIA, PA2G4, EDF1, FTSJ3, SNRNP25, CALM2, SKA2, PTPRO, GATA3, PSMB6, STRA13, HIF1A,
KRT8, IPO4, AKT1, PTGES3, ECHS1, CD81, MTHFD1, RPLP0, DYNLL1

Set: siRNA against proteasome subunits GDS3367 mcf7:112
Study: GDS3367
